Organism: Mus musculus
Source: Enrichr library RummaGEO DrugPerturbations 2025
Set type: genes differentially expressed after treatment with a drug or compound
Resource: https://rummageo.com/

Down-regulated or lower (7):
- Caps2 (calcyphosphine 2)
- Ddx5 (DEAD box helicase 5)
- Ermap (erythroblast membrane-associated protein)
- Or10z1 (olfactory receptor family 10 subfamily Z member 1)
- Suz12 (SUZ12 polycomb repressive complex 2 subunit)
- Tent5a (terminal nucleotidyltransferase 5A)
- Tex15 (testis expressed gene 15 meiosis and synapsis associated)

Set: GSE68156 3 V 1 DEXTRAN MOUSE
Study: GSE68156
